# BRD-K29660619

Organism: Homo sapiens
Source: Harmonizome dataset LINCS L1000 CMAP Chemical Perturbation Consensus Signatures
Set type: small molecule perturbation
Association: gene-small molecule associations by differential expression of gene following small molecule perturbation
Measurement: gene expression by L1000 assay

Increased expression (42):
- NFKBIB (NFKB inhibitor beta)
- TERT (telomerase reverse transcriptase)
- KDELR2 (KDEL endoplasmic reticulum protein retention receptor 2)
- FGFR2 (fibroblast growth factor receptor 2)
- SNX3 (sorting nexin 3)
- TAB2 (TGF-beta activated kinase 1 (MAP3K7) binding protein 2)
- TIMM22 (translocase of inner mitochondrial membrane 22)
- B2M (beta-2-microglobulin)
- TTC23 (tetratricopeptide repeat domain 23)
- CRNN (cornulin)
- MIR9-1HG (MIR9-1 host gene)
- KCNC3 (potassium voltage-gated channel subfamily C member 3)
- RABL3 (RAB, member of RAS oncogene family like 3)
- POLR3F (RNA polymerase III subunit F)
- PCNP (PEST proteolytic signal containing nuclear protein)
- CHRNB3 (cholinergic receptor nicotinic beta 3 subunit)
- LZTS3 (leucine zipper tumor suppressor family member 3)
- PACRG (parkin coregulated)
- MAP3K7 (mitogen-activated protein kinase kinase kinase 7)
- SNCG (synuclein gamma)
- TFPI (tissue factor pathway inhibitor)
- CD40 (CD40 molecule)
- SERPINF2 (serpin family F member 2)
- NGDN (neuroguidin)
- SMARCA1 (SNF2 related chromatin remodeling ATPase 1)
- SHOX2 (SHOX homeobox 2)
- ICAM3 (intercellular adhesion molecule 3)
- PLK4 (polo like kinase 4)
- HS2ST1 (heparan sulfate 2-O-sulfotransferase 1)
- TGFBI (transforming growth factor beta induced)
- GNAS (GNAS complex locus)
- XIAP (X-linked inhibitor of apoptosis)
- CEP70 (centrosomal protein 70)
- SYNGR3 (synaptogyrin 3)
- LINC00652 (long independently transcribed non-coding RNA 652)
- SHCBP1 (SHC binding and spindle associated 1)
- NEK11 (NIMA related kinase 11)
- KIF2C (kinesin family member 2C)
- DIO1 (iodothyronine deiodinase 1)
- CHAT (choline O-acetyltransferase)
- CSPG5 (chondroitin sulfate proteoglycan 5)
- TRPV1 (transient receptor potential cation channel subfamily V member 1)

Decreased expression (47):
- CLTC (clathrin heavy chain)
- MAP3K1 (mitogen-activated protein kinase kinase kinase 1)
- EEIG1 (estrogen-induced osteoclastogenesis regulator 1)
- MSH6 (mutS homolog 6)
- PAICS (phosphoribosylaminoimidazole carboxylase and phosphoribosylaminoimidazolesuccinocarboxamide synthase)
- RPL41 (ribosomal protein L41)
- ZNF665 (zinc finger protein 665)
- GPATCH2L (G-patch domain containing 2 like)
- GASK1B (golgi associated kinase 1B)
- ASXL2 (ASXL transcriptional regulator 2)
- LZTS1 (leucine zipper tumor suppressor 1)
- TLR4 (toll like receptor 4)
- HIPK3 (homeodomain interacting protein kinase 3)
- NEB (nebulin)
- APBA1 (amyloid beta precursor protein binding family A member 1)
- FRS2 (fibroblast growth factor receptor substrate 2)
- CHM (CHM Rab escort protein)
- ARID3A (AT-rich interaction domain 3A)
- SAFB (scaffold attachment factor B)
- B3GAT1 (beta-1,3-glucuronyltransferase 1)
- SLC27A3 (solute carrier family 27 member 3)
- RPRM (reprimo, TP53 dependent G2 arrest mediator homolog)
- PYCARD (PYD and CARD domain containing)
- PCDHGB5 (protocadherin gamma subfamily B, 5)
- HECTD4 (HECT domain E3 ubiquitin protein ligase 4)
- PWP1 (PWP1 homolog, endonuclein)
- TNNC2 (troponin C2, fast skeletal type)
- GPRIN2 (G protein regulated inducer of neurite outgrowth 2)
- TLK2 (tousled like kinase 2)
- CRTC1 (CREB regulated transcription coactivator 1)
- MAP3K2 (mitogen-activated protein kinase kinase kinase 2)
- TAF1 (TATA-box binding protein associated factor 1)
- HEPH (hephaestin)
- MEX3D (mex-3 RNA binding family member D)
- ANKRD17 (ankyrin repeat domain 17)
- MED13 (mediator complex subunit 13)
- POU3F1 (POU class 3 homeobox 1)
- EEA1 (early endosome antigen 1)
- MLXIP (MLX interacting protein)
- RALGDS (ral guanine nucleotide dissociation stimulator)
- RABGAP1 (RAB GTPase activating protein 1)
- ESRP1 (epithelial splicing regulatory protein 1)
- YWHAQ (tyrosine 3-monooxygenase/tryptophan 5-monooxygenase activation protein theta)
- MYO1D (myosin ID)
- NOX1 (NADPH oxidase 1)
- CEP350 (centrosomal protein 350)
- BAHCC1 (BAH domain and coiled-coil containing 1)
